Organism: Homo sapiens
Source: Enrichr library RNAseq Automatic GEO Signatures Human
Set type: genes differentially expressed between conditions of a GEO RNA-seq study

Up-regulated or higher (250):
FA2H, RP11-311D14.1, HSDL1, MT1X, NOX1, RASA3, H4C8, CSRNP2, HSD17B1P1, BDKRB1, TAFA2, CMC2, P3H2, MTHFSD, NPTXR, CCL5, TCEA1P2, H4C14, ZNF175, ABCG1, MLKL, NIP7, RP13-582O9.6, ITM2C, GRIP2,
IGDCC3, SAMD13, NEURL1B, NUTM2A, H2BC8, PDE3B, H2AC13, FOXL1, GCSAM, TNFRSF1B, TMEM200B, CYP3A7-CYP3A51P, FRMPD1, GAN, CACNA1I, COL5A3, MBTPS1, APOBEC3C, UST, PHAF1, SPART, SERPINB4, WSCD1, GALNT6, LRRIQ4,
FHL3, MT1E, SEMA3A, ALPP, PTGER2, GABARAPL2, H2AC6, ERBB3, CDA, SULT4A1, LETMD1, TERF2IP, RANBP10, PPP1R3B, RP1-34B20.4, ITPRIP, H2BC21, PCBP2, FSCN1, VCAN, MUC4, NAE1, TRADD, SACK1F, IL6R,
KLHL36, DNAJA2, ACVR1B, PLCG2, GSE1, TCEA3, BLCAP, AC004057.1, BTG2, HSD17B11, SLC7A8, ARG2, EPB41L3, SLC16A2, LRP4, TMEM170A, ABCB4, B3GNT7, FAM3B, SNTB2, CSAD, ABO, STIMATE-MUSTN1, ZCCHC14, VSNL1,
NUTF2, DAZAP2, CRYBB3, PFDN5, SCIN, SLC7A6OS, SUN1, SLC6A20, PLEKHH1, CTDSP2, PPP1R12A, HAS2, MT1A, HS6ST2, PITX2, SERPINB3, H3C6, SCX, RPS26P6, TXNL4B, FUCA1, FGB, CD55, MPHOSPH6, AC068522.4,
SIAH1, AL109927.1, A4GALT, HEY2, TREML2, AQP12B, RHEBL1, CENPN, WHRN, CDH3, USP10, MSMB, MON1B, STOML3, ZNF737, ZFHX3, MSI1, PIK3CD, TMED6, GREB1L, ZDHHC7, CFAP20, NEK3, CADPS, ZBTB39,
AGR3, CES2, SLC2A10, CCDC162P, TMEM91, ITGA5, RPL41, FOXD1, DMKN, C2orf66, MAOB, SYTL5, DGKA, CYP26B1, CD9, HSBP1, CSRP2, SCML2, RAB21, DRD1, MTSS1, PHKA2, PLA2G2F, TOX2, ISL2,
FBXO41, ORC6, ITPR1, MCU, TCIM, EVX1, KARS1, PTPRB, CBFB, STAC3, DYRK2, KCNK13, ALPG, ANKRD11, ANKRD29, PRELID3A, TGFB1, CFDP1, LYPD6B, ATXN1L, TNFRSF19, B3GNT9, TLR4, NFATC3, CCL26,
EGLN3, TRABD2A, COX6B2, GCNT1, CCK, AC090498.1, BDKRB2, CHST11, ZNF626, PPP1R14C, DDX19A, NACA, WNT7A, GJB4, MUC12, H3C10, ATP2B4, REEP1, PTPRR, SIGLEC12, MAF, SF3B3, IL33, ATMIN, SIX1,
SPIRE2, VSTM2L, TFF2, PDP2, COLGALT2, ST6GAL1, ZNRF1, TMEM163, CDYL2, NPIPB8, PSMD7, TENT5C, ADAMTSL4, DYNC1LI2, MICB, CNPY2, TOX3, PSME3IP1, ABCA1, SH3RF3, ATP6V1G1, AOC2, FAHD2P1, SYNPO, MSN

Down-regulated or lower (250):
A2ML1, ABCA12, ABCC2, ABCC4, ABLIM1, AC011330.5, ADAMTS9, ADGRL2, ADH1C, AF011889.5, AKAP10, ALCAM, ALDH1A1, ALDOB, ALG8, ALG9, AMOTL1, AMZ2, APCDD1, APLP1, ARHGAP20, ARHGAP44, ARHGEF26, ARHGEF37, ARRB1,
B4GALNT4, BCAS3, BEST3, C1QBP, CACNA1D, CARD6, CCDC33, CCDC47, CCDC87, CCL28, CD24, CD302, CD74, CELF2, CFAP221, CFH, CFTR, CHD3, CHRNA7, CHST2, CHST3, CIITA, COG1, COPS3, COX10,
CRABP2, CRISP3, CTC1, CTF1, CYB5D2, CYB5R2, CYFIP2, CYP24A1, CYP4X1, CYP7B1, DCAF7, DCBLD2, DDX42, DDX5, DENND5A, DERL2, DHX33, DHX40P1, DLGAP1, DNM3, DOK5, DPP10, EARS2, EDA, EIF4A1,
ENDOD1, EPHB1, ERLN, ERN1, FADS2, FAXDC2, FCRL3, FGF18, FGF19, FN3K, FN3KRP, FREM2, GGA2, GPX3, GRAMD1B, GRAP, HAVCR1, HCN1, HEATR6, HGD, HLA-DMA, HLA-DMB, HLA-DPA1, HLA-DPB1, HLA-DQB1,
HLA-DRA, HLA-DRB1, HLA-DRB4, IFT46, IGSF9B, IKZF1, INCA1, INPP5K, KAT8, KCNJ2, KCNN2, KCTD2, KIRREL1, KIT, KLHDC1, KLHDC2, KPNA2, KYNU, LA16C-431H6.6, LIF, LINC00674, LRRC37A16P, LRTOMT, MAT1A, METTL16,
METTL2A, MGST1, MICAL2, MKS1, MMP7, MMRN1, MPRIP, MRPS23, MTMR4, MUC7, MYH10, MYH3, NALF2, NCBP3, NDEL1, NDRG2, NLGN2, NRCAM, NT5C3B, NUP88, NYNRIN, PAAF1, PAK5, PCDHAC2, PCDHGA10,
PCDHGA9, PCDHGB3, PCDHGB7, PDGFD, PDHX, PDLIM1P4, PECAM1, PIGR, PIK3AP1, PLPP3, PLXDC2, POLR2G, PPP2R3A, PPT2, PRKCA, PRPF8, PRPSAP1, PSMC5, PYY, RAB34, RAB7B, RAD51C, RAPGEF3, RASL12, RCN1,
RFLNB, RHEX, RNF152, RP11-49C9.2, RP11-619A10.1, RP11-645C24.4, RPA1, RSPH14, SAAL1, SAMD15, SCN2A, SEC14L1, SELL, SEMA6A, SEPTIN4, SERPINA4, SERPINA5, SHMT1, SHROOM4, SIM1, SLAMF6, SLC22A15, SLC22A3, SLC22A5, SLC36A4,
SLC39A11, SLC41A1, SLC5A1, SLC6A6, SLC8A1, SLC9A9, SMCR8, SMG6, SNN, SPAG1, SPECC1, SRP68, ST6GALNAC3, ST8SIA6, STRA6, STRADA, SUPT4H1, TANC2, TCEAL4, TEX15, TEX2, TFCP2L1, THSD4, TMEM138, TMEM154,
TMEM169, TNFSF13B, TOM1L1, TOX, TP53, TRIM16L, TRIM37, TSR1, TTYH2, TVP23C-CDRT4, ULK2, USP51, UTP18, VAMP2, VEZF1, VLDLR, VNN1, VPS53, WIPI1, YWHAE, ZBTB4, ZNF287, ZNF512, ZPLD1, ZSWIM7

Set: Altered P53 Activates Ras GSE114502 1
Study: GSE114502
